# GSE155162,GSE155169 1 V 2 BUPARLISIB HUMAN

Organism: Homo sapiens
Source: Enrichr library RummaGEO DrugPerturbations 2025
Set type: genes differentially expressed after treatment with a drug or compound
Resource: https://rummageo.com/

Up-regulated or higher (1306):
PLAGL1, TNS4, FSD1L, ZNF664, TIMMDC1, PDXDC1, NLN, MSH2, RPL19, PPP2R3A, C4orf46, SRSF7, MKX, ZNF714, ADAM22, TTK, THAP12, PPIA, TBX3, CCDC51, CSTF2, EIF2D, RPL22, RPS5, ZNF627,
MDFIC, EXOSC2, GINS2, BUB1B, SAMD5, FERMT1, ZWILCH, TK1, RAD23B, AMMECR1, RNF4, BRIX1, CNOT9, NRG1, STXBP5, LOC102724023, DHX15, IGFL2, AMN1, PGAM5, MAN2A1, NPM1, ATM, SEPTIN2, EPDR1,
CYB5R5, NAA15, THOP1, WDHD1, XPR1, SLC5A6, ZIC5, TBL1XR1, CKLF, HTR7, SLC25A6, EMILIN2, USP9Y, S100A2, SUCO, ARNT2, ZBTB35, RABGGTB, KDM5D, ISG20L2, ACTL6A, IGSF9, LIN9, RNF34, PNO1,
XRCC6, SLIRP, SLC25A21, MAD2L2, ATP2C1, GINS4, C17orf58, COA7, FANCL, RTL6, CPM, PLEKHA6, CCT2, LYAR, RPL10A, NCAPG2, RAD52, TMPRSS4, TEX19, PITX1, FBL, NALF2, KIF18A, PPHLN1, PRKAG3,
BABAM2, RABEPK, EIF2S1, HNRNPD, RRAD, AGRN, TACC3, BPNT2, PCNA, EGLN1, FAM81A, GOLIM4, TMEM106C, GSTO2, PYGL, ZC3H8, DHX33, NUP43, MSX2, BLOC1S4, TIMELESS, STARD7, RPS25, PPY, PLCE1,
DSC3, FANCD2, GNL3, UBE2M, ZNF239, KIF22, GCSH, RHOBTB3, NR2F2, CPSF7, EGR3, BMF, SRRT, R3HDM2, SLC25A15, POLE3, ASF1B, RAB23, FANCI, IFT74, TOMM20, FLVCR1, LRRC37A2, CLOCK, BCL2L12,
GLCE, PPT1, MMP11, TMEM177, ADAMTS2, RBM17, TBCD, SMC4, NOP56, RNASEH1, ABCC4, KARS1, HNRNPDL, AOC1, GINS1, GTSE1, RCBTB1, NDC80, TBP, SOWAHC, PROM1, NOXO1, CHAF1B, HOMER1, RPF2,
LTAP1, NUP210, TPR, TNFSF14, STN1, ZNF888, SKIL, ZNF749, PRMT3, ERICH5, ZNF304, TRIB3, CEP55, CHPT1, DDX39B, ERLIN1, CC2D2A, ADGRA3, RPL4, RPS6, NSMF, KLF10, LRIG3, CCN3, UBE2C,
DUSP4, STXBP6, SLC39A8, TNFRSF10D, MAP3K21, FUBP1, FOXM1, PROS1, SERPINB4, EEF1G, QSER1, SMAP1, PES1, TOMM40, KLF4, RPL7L1, HNRNPA3, DUT, NPNT, CSNK1E, GNPDA2, ABL1, TFAP4, BRI3BP, KIF13A,
ATP5PO, PIGK, CSE1L, KIF4A, ZNF7, VWA1, SORD, LDLRAD3, KIF23, TBX18, ID3, NUP35, COX6B2, KLRC2, PM20D1, NUP153, RBBP4, TFRC, HES6, DPEP3, RHOT2, DNAJC15, CORIN, EIF1, ZNF562,
EFNB2, AP5M1, ASMTL, CANX, VCF2, SLC68A1, TLL1, TM7SF3, MAP3K20, SLC16A14, FZD1, WNT3A, MCMBP, ENPP1, HS6ST1, RASSF8, CHEK1, SNX5, ZNF559, ZNF761, TSPAN3, TGIF1, TRABD2A, ASTN1, RPS4Y1,
GUF1, MELK, DARS2, ITPA, DHODH, ZNF480, TEX9, CENPL, WDR12, NCAPG, SHCBP1, NDUFB10, TSC22D1, ZNF251, HBS1L, GGH, LEMD3, CTDSPL2, HJURP, CENPE, MCM8, ATP6V0A2, GCFC2, GTF2H3, MUSK,
ASDURF, ETF1, CDC20, CCDC34, PSMC5, COL12A1, CPNE1, SLC9B2, PRIM1, ABCE1, HSPE1, PCYOX1L, ARF6, SAPCD2, SGO2, SLC4A2, GLO1, SCO1, BDNF, KCNK5, IREB2, PKIA, RXYLT1, RPF1, TEDC2,
ZBTB7C, POLR1B, TAF9B, PDCD2, NEIL3, SLC30A3, DEK, DIPK2A, MANBAL, PDE4D, CDK2, LRIG1, SPTSSB, SOCS6, C18orf54, SKA3, FGF13, ZNF551, NR2C2AP, KDM7A, WDR76, DNAJC9, CCNE2, TIPARP, ADSL,
ANAPC1, UGT8, WNT16, MAML1, STK26, GNL3L, ADGRB2, MBOAT1, EZH2, STARD4, CENPK, NT5C, AGPAT5, MLH1, CDC25A, RPLP1, TXNL4A, ATAD3B, MAD2L1, FHIT, F12, AGTPBP1, RPS2, KNTC1, SLC9A8,
RPS24, NME7, TP53RK, MCM4, NSD2, FBXO5, LRRC40, ZNF445, CDR2L, KANK1, JARID2, ADSS1, CCDC88C, PCM1, PPIP5K2, PCF11, KRT5, FAM20B, RGS5, TMEM237, ISM1, MTMR2, BCL2, RPL6, DHDDS,
PDCD6, ATAD2, LNX2, RFX7, CDK14, UNG, CYP20A1, TIPIN, HMCN1, JTB, EMP2, ZNF26, PANK1, DUSP9, CDKL1, BLTP2, RPL37, PRPF38B, GLOD4, CCT4, FLNB, FAM161A, MND1, SET, SLCO3A1,
EEF1B2, PIAS2, RAD51D, TICRR, YDJC, KAT14, CMSS1, CAMKMT, C11orf98, POGLUT3, UTP18, CLSPN, RPL22L1, CHCHD3, SLC16A9, DEGS1, POLR3H, HPSE, NUP58, CDK1, KDELR2, AXIN2, HNRNPH1, SUV39H2, MMD,
KIF2C, POLG2, NCOA5, SRSF3, MIS18BP1, RFC4, PAPOLA, H2AZ1, PRR14, NKRF, ATAD5, BCL2L11, AHCTF1, NDC1, NUSAP1, IL36RN, CNOT1, FKBP3, ZNF584, KPNA2, IPO5, PMEPA1, TTC19, CAB39, ARHGAP12,
ATP5MC1, ARHGAP19, CUX1, PLK4, SLC29A1, SFXN1, LRRCC1, ORC6, GDAP1, HOXA11, PRKCQ, RPL36, PAXIP1, SFR1, GALP, SRSF1, MCM10, CORO2B, XRCC5, FDFT1, TMEM209, TMSB15B, ZNF473, CCNB1IP1, RSAD1,
KIAA1586, MPG, CGREF1, TAF4B, NCAPD3, ARHGAP24, PCDH7, USP32, TPX2, C1QBP, JPH1, FAM76B, HEATR1, HNRNPAB, HOXA5, EIF4A3, IBTK, NOP16, PPP4R1, WDCP, GMPS, GTPBP4, RFC5, SYNJ2, RPS28,
RPS3, SNRPC, RANBP1, SLBP, RPS23, MSL2, RPS18, RPS26, FANCG, MCM3, CCNA2, C1orf174, CASP8AP2, BUD13, ZSCAN32, GPR15, IGSF9B, AFMID, SOAT1, SPOP, DERPC, RAB31, NOP14, TTL, SASS6,
GJA3, SMARCC1, CFAP96, CNOT10, OR51B5, SEMA3C, NSMAF, RUVBL1, CCDC138, NT5C3A, CCSAP, REEP3, RFWD3, AKAP17A, RRN3, ACAD11, MAOB, STAMBPL1, CD84, NRP2, PELI2, TFCP2, INSC, DNASE1, THEM4,
KIF26A, ERH, SNX10, PHB1, CDCA2, NRARP, MVB12B, PRKAA2, TOP3A, XYLT1, PKN2, FKBP9, HAUS2, ZNF777, ZNF84, NUP50, MRPS27, DPH2, HSPA9, RPS4X, MMS22L, ROCK2, ARHGAP11A, SAMD13, UTP11,
MRPL11, HDAC4, MCM5, YAP1, ZNF367, MLPH, ZNF395, CAMK2D, OPN3, LRIF1, PTP4A1, RPL12, CENPV, SERPINB3, SFPQ, ALDH16A1, P3H3, USP53, IFRD2, ESPL1, SKA1, NECTIN3, AUNIP, PBK, CCT3,
APMAP, PLAT, MSH6, HELLS, FOSL2, LUC7L2, ARL4A, B3GALT6, BIRC5, MIOS, ADNP2, RPL21, USP1, DENND6A, PFAS, FUT4, ASPNAT, ENOPH1, DSN1, CDCA4, DNMT1, BICD1, ZNF280D, HMGB1, ZCCHC14,
URB2, DCPS, DSCC1, CYRIB, ZWINT, NOL6, NPEPL1, IRF2BP2, PHB2, CCDC150, CCT6A, RPL26, B3GALT5, RPLP0, TCOF1, RPSA, DYM, CCNB1, FBXL4, ZMYM4, FXYD4, MTURN, P3H1, GPAA1, MAGED2,
ACTR3B, HSPA8, RESF1, HIKESHI, FOXP1, FGF9, SNRPB, RPL8, NUP62, TUBA1B, PDE4B, DNA2, PRPS1L1, NUP107, BRD2, MYBL1, RFC3, TRIB1, ERVMER34-1, CPAP, XRCC3, PCBP2, NSUN2, RAI14, LPAR3,
FOXL1, LYZ, PA2G4, AP4S1, ATG4C, NAP1L1, KLHL23, GDF7, PPIL1, PKMYT1, CCDC137, MRTO4, NDRG4, DNAJC5, CEP83, POLR1E, LMNB1, TRIM59, SYK, MRPL57, C8orf33, RASSF1, BMP4, NCAPH, AQR,
DIAPH3, GABPB1, TBC1D15, NEBL, GJD3, DDIAS, DIMT1, TMPO, EPC1, DENR, SPOCK3, GOLM1, MRE11, RPS27A, DMRT1, VGF, SAE1, UTY, UBE2D2, NFXL1, YEATS4, KIF14, DR1, GPR35, PARP1,
OLFML1, ENOX1, M1AP, RACGAP1, CPOX, CDC25C, RPL29, CHAF1A, PSMC3IP, SNRPF, CSTF1, SRSF2, CKMT1B, TRIM36, TRMT112, KIFC1, MICU2, CNKSR3, NDUFAB1, DEPDC1B, SGK1, E2F7, STRIP2, RPL27, DCAF17,
CLN6, ECT2, WDR3, PODXL2, RPL37A, CTPS1, EXO1, SPAG5, RPL34, HINT1, PSME3, POLR2D, CENPO, PDIK1L, EME1, AHR, EPPK1, TIMCC, LHFPL2, SMG5, YLPM1, RAD51, POLD2, FEM1C, PTDSS1,
LRP8, EXOSC9, BUB3, HDAC2, PPIF, PLA2G2F, SLX4IP, RUNX3, PGGT1B, RHBDD3, DPH5, CARS2, RBM15B, CTSC, UQCRH, NAA60, COL17A1, CDC7, XPNPEP3, SSX2IP, SAMD11, CDC45, RPS20, FEN1, E2F2,
ZZZ3, RPS11, ITPRID2, DCLRE1A, ZNF250, RARS1, ZBTB2, SHLD2, ZKSCAN7, LRPPRC, FABP5, SPATA33, PPP2R3B, WRN, CFHR2, TRAF5, HMGN1, SZRD1, EIF4EBP2, FARSB, LAPTM4B, ELOVL5, PPP3CA, ETNK1, ZNF544,
KLF13, AOPEP, HNRNPC, ARIH2, CDCA5, MOB3B, TRA2B, DNAJC2, L2HGDH, ZNF138, BORA, RRS1, SGCB, KDM1A, PRIM2, H2AX, CDCA8, RBM39, CKS1B, EPC2, RPS3A, RPL27A, VCAN, IPO4, KIAA1958,
HMGB2, NTSR1, CCT7, CENPN, TAF15, UTP4, KIF11, NIFK, TXLNG, VASP, VRK1, ARRDC2, ANKIB1, NR1D2, ZNF680, ACOXL, RBM24, CMTM4, MBNL1, FBXO45, GATA2, HSPA4, FDPS, CNBP, MAGOHB,
MRRF, HSPA12A, FRMD5, CDCA7, ADAM10, LRRC59, BMAL2, ZNF410, STT3B, NUDT4, HAUS1, DDX55, SORBS1, SUPT16H, SMAD7, CEMIP, ACSL5, ZNF561, BRCA1, SPC25, RPS17, APRT, MINAR1, SLC25A38, PRSS3,
SLC30A10, NXT1, WNK1, USPL1, ZNF263, TMEM18, TMEM167A, PPP4R3A, HNRNPM, PRR3, DNMT3B, RRM1, PLK1, SRI, ZNF124, PAQR8, TOMM5, TCF12, FEM1B, BUB1, SUGP2, TEDC1, CUEDC2, MGME1, CCNF,
HNRNPH3, NASP, RASGRP1, FAM229B, EMC10, DTWD1, EIF3M, HYCC1, HSPD1, VTI1A, MIER3, ATP5F1B, MCM6, DNHD1, DTYMK, CA12, ADAMTS14, NADK, TCF19, OXCT1, ARB2A, RNASEH2B, RPS15A, USP37, NDE1,
HNF4G, PSME3IP1, MFSD2A, FAM168B, R3HDM1, KIF20B, WTAP, POLK, FANCA, ZNF558, NMU, SLC25A40, INTS10, MRPL23, PCSK9, HDGF, C3orf80, SDC1, CDC6, RUNX2, PHGR1, WNT3, SLC35E2B, FHDC1, CPSF6,
RINL, SLC25A19, RPL13A, GJB2, AIFM2, RAD54B, TNPO3, EBF4, MRPL48, MIPEP, AIRIM, FAM13A, DTL, GPR63, NABP2, DGKE, ATF4, TPT1, UBP1, APTX, PDE4A, CKAP2, ZNF550, DFFA, DBF4,
LMBR1, S100A6, ESCO2, E2F8, CCT8, RPS9, UXT, RPS12, EIF3L, PDGFA, SHMT1, LDHB, SP6, CNTRL, STIL, SRPK1, BARD1, ZNF614, ZNF724, UBE2S, SPOCK1, APIP, RMI1, CALU, ZBED1,
DCAF13, KAZALD1, POFUT1, PSMG1, RNF125, CDCA7L, RPL7, ZNF519, PRELID3B, GSTCD, UHRF1, CLDND1, RPS7, KIF18B, NOP58, EIF1AY, GPR157, FOXRED2, U2AF1, ANTXR2, NARS2, FCF1, HPCAL4, TNFRSF21, GDI2,
EML4, NCBP1, KCNS3, CARMIL2, RFT1, CYP24A1, RET, RCHY1, SERBP1, TCP1, DYRK2, GEMIN4, PIGG, THNSL1, RPL5, SGO1, TEX10, XPO1, UPF3B, ABCB10, DYNC2I2, BTN3A3, SRSF6, GRIN2B, LPCAT2,
RRP1B, GNG12, PLCXD1, ZNF134, RPL35A, PRDX4, PHLDA1, PPP4R3B, EDNRA, HOXA9, IMPA1, TTC8, RPS10, TRDMT1, WWOX, SLC26A2, MRPS16, PTBP3, FANCB, GALNT14, ASCC3, CR2, DUSP2, SSRP1, ARL6IP1,
ATP5F1A, ZFY, RFLNB, SLC20A1, COA4, DDIT4L, ENTPD7, TASOR, NEK1, LSM5, DNER, KIF15, CSTF3, AURKAIP1, KLF7, DPYSL3, SOCS4, WAC, FARP2, RECQL4, ACE, RTTN, VAPA, MCM7, TAF7,
ZNF12, AURKB, MACROH2A2, DCUN1D5, PTGES3, ZDHHC6, EPS8L3, NEMP1, SPTBN1, PHTF1, MRPL12, EIF3J, NME1-NME2, GMNN, TRMU, OVOL1, RHBDL3, ENTR1, TRIM28, MTERF3, SINHCAF, CBX5, CHORDC1, RPS13, IARS1,
TOP2A, CDC42BPA, AGPS, ZNF146, CPNE7, PLPP3, PRKAR2B, NAMPT, MYC, QTRT2, ALDH1B1, DKC1, STOML2, ACOD1, IP6K1, CMC1, TSPAN7, CBR4, RNF138, TGFBR1, MDGA1, KEAP1, KRT80, RPS8, LUC7L,
NPM3, RHOU, PON2, MCOLN2, SERPINE2, MRM2, MTPAP, SMC6, HAUS6, MYO19, NAF1, RRM2, ZNF768, ADO, DDX3Y, SYNCRIP, SMC3, OBI1, SLC43A3, IL18R1, SBF1, STK32A, TMEM98, PPP2R2C, CA2,
USP36, CKAP5, AQP6, PRC1, IQGAP3, ZNF696, ICA1L, POLR3G, IMP4, TBPL1, ALKBH2, RBL1, SUPT3H, NR1D1, WEE1, EMB, RPL15, CEP95, YBX1, TIA1, PRKACB, MEPCE, DEPDC1, TYMS, RAB3B,
EFCAB11, PUS1, SNRPD2, RPS29, SDHAF3, PAICS, AKR1A1, SACK1D, MYBL2, PDSS1, B3GALNT1, WDR5, GPSM2, DNTTIP2, HNRNPF, MRFAP1L1, RBMX, TRAP1, GRID1, NUDT5, RAD54L, NUP155, RPL3, HRAS, TMEM97,
WDR43, POGK, CDC25B, ODAD2, RAN, UBA5, ING5, RCOR2, RPS14, IMPDH2, MACIR, ATIC, PCOLCE2, PIR, ID2, TLCD5, MYNN, SRGAP2B, CEP78, CABCOCO1, CHAMP1, CCAR1, GNAL, MTBP, COASY,
ZNF317, ELF3, TMEM185B, HMMR, ARL4D, ZNF180

Down-regulated or lower (1593):
ZFAND3, ITPKB, IFITM2, CSTA, GALNT10, CYBA, VWA5A, LYL1, NXPE2, CCDC120, CTNNA3, FAM219B, LMNB2, LSR, RAMP1, WDFY1, PAPSS1, SLC15A1, ABHD11, CC2D1B, TIAM1, ATP2C2, KRT34, GPX8, GOLT1A,
SIPA1, CALM2, NDRG1, MMP14, CELSR1, IRF6, MOB3C, MFSD1, NOAZFP, ARHGEF18, CERCAM, RPS6KA2, NIBAN1, TPCN1, RAB22A, TTC22, ETV7, CEMIP2, LIF, ASPH, SNRNP48, SERPINE1, GRSF1, DPYSL2, SAMD8,
LY6E, NUCB2, PLEKHA4, MPC1, WWTR1, GRINA, TBC1D8, IFI6, EPHA2, NECTIN2, PYY, STOM, VCL, CYLD, ALAS1, CTDSPL, HAX1, TRIM6-TRIM34, CARS1, PLEKHM1, ELOVL6, MEF2C, ABCD1, OASL, FLYWCH1,
ANKFY1, SHANK1, RAB1A, NQO2, SEC61A1, EIF2S2, PTK2, DUSP5, CMTM7, SHMT2, RXRA, CD99, PITPNM1, CMTR1, LGALS9, ACTN1, IL32, CDC42BPG, B2M, RASGRP3, UAP1, KDELR1, AFDN, GRB10, RHBDF1,
P4HA1, P2RX4, NBR1, XPOT, MERTK, WWC1, SLC35B3, VPS51, FYTTD1, SPEG, PLD2, SNX30, TOP1, TRIM56, IRGQ, USP18, ITGA2, NEDD9, KIRREL1, SLC17A5, RAC2, YWHAZ, DUSP14, TRIM8, SEC14L3,
MB, ZNF234, BLTP1, MMP17, PRAME, SBNO2, MAP2K1, LAMA4, COX7A2L, DCTN1, ZNF281, ZNF217, HKDC1, KCNH8, DIP2B, GALNT3, ITPRIPL2, TEAD3, ZNF467, SBDS, LRRK1, KCNN4, TP53I11, STC2, DUSP7,
PRG2, SPATC1L, NOTCH1, NABP1, ATF6B, SAMHD1, ARHGEF12, CLASP1, CASKIN2, SLC35F4, EHF, STK40, ASCC1, UBASH3B, TDRD7, SMURF2, CDYL, GGA1, DNPEP, BAIAP2L1, APLP2, ERRFI1, LRRFIP1, TRPV6, LNPEP,
SLC35F6, YWHAG, C1orf226, SMARCA1, CD59, CSRP1, RGS2, H2AC6, KLK5, ANGPTL4, IL1RAP, ATP6V1H, SLC4A1AP, CRYBG1, TPBG, SP100, CHST6, FLRT1, WDR11, OAS2, PDGFB, FAM107B, EXTL3, SLC1A3, PFKFB2,
ZNF395, AZGP1, PVR, GATAD2B, RASA4, SOX9, PBX2, MARCO, ANXA5, CNNM2, CCN2, ATP1A4, CDR2, CLDN4, CHCHD7, KIAA1217, GJB3, SERPINC1, CLMN, LMTK3, ATP6V0D1, FCHSD1, PYROXD1, CTDSP2, MCFD2,
NFX1, ASS1, PTPRH, WDR13, TSPYL2, C3, ENKD1, CEACAM1, HSPA5, IQGAP1, CA9, RALGDS, MYOF, TLE5, CAPN1, APH1A, CYSTM1, DAZAP2, ZNF532, VPS13A, PHKB, CTSB, VAV1, UBE2J1, OSBPL3,
NFE2L3, IFITM1, HELZ2, CIRSR, DEPTOR, KLHDC7B, PER2, ATP6V0E1, SPINT2, CPEB3, PPL, TRAPPC12, GLMP, CBL, CCNG2, TMC6, LAMA5, INPPL1, ERO1A, FAM241A, LAMC3, NOL7, KDM4A, MROH6, CDK5,
TSPAN1, EXO5, ADAP2, WARS1, POF1B, DUSP22, CUL4B, PTK2B, TRAK2, TNFSF10, ADGRF1, NUCB1, MYO18A, GNS, BLTP3A, SCAMP2, CAPN2, TP53INP1, SQOR, DNTTIP1, RHOF, PDGFC, KRT20, ZNF185, TJP2,
AGFG2, TAOK3, GAB2, CYB5R3, ABR, FNDC3B, HADHB, ZNF704, SERINC2, LOXL1, NLRP11, SYTL3, LGALS1, RSAD2, SEMA3A, PCYT1A, SAMD9L, RRAGC, ATG9A, BCAR3, CCDC136, CNN3, PTK7, ACAA1, RBM15,
LPCAT4, CFH, NEDD4L, RNASE6, ARHGEF16, SGSH, MAP6, SIRT5, NFIL3, LIMA1, KLHL24, EEIG1, ICAM1, SLC2A3, ARFGAP3, ANKRD33B, RTL8C, THSD4, PYGO2, ARID5B, RAB27B, DLG1, GPRC5A, SLC6A9, PCDH1,
ABHD8, DCBLD2, EHD4, MFGE8, CDC42EP1, ABTB3, NCOR1, CRABP2, ERAP1, BST2, AIF1L, S100A14, PLOD1, EVI5L, GJB4, SLFN5, SEL1L3, PARP12, SMIM44, ALPK3, GGPS1, CMIP, H3C7, ATP1B1, BPNT1,
GALNT12, SERPINB5, PRMT2, HLA-E, SFT2D1, MMP1, ZFAND5, ERBB3, MEX3C, FLII, LIPH, NPM2, CLU, ARSA, GLG1, TRANK1, PHGDH, RANBP9, SARS1, ATOSA, SMIM13, EPSTI1, EIF4EBP1, LOXL2, LUZP1,
EPCAM, TENM4, RALB, CALCOCO2, GRIPAP1, MSLN, CHMP5, EFNA1, PLA2R1, ITGB8, MAPT, GDF15, DNAJB2, SACK1A, TRAM1, PDZD7, POTEH, ARHGEF1, OCLN, GOLGA4, RFNG, RALGAPA1, FXYD3, MYDGF, CLIP4,
MCUR1, RHPN2, LIPG, CREBL2, TFAP2A, SSH3, CD9, F2RL1, FTL, TXNRD1, PIK3R3, ENTPD4, HSP90B1, FKBP8, BIRC6, PIP5K1C, FAM221A, PRDX1, FRK, APOOL, TRNP1, DKK1, TLR3, DUSP3, PRPH2,
PARD6B, VRK3, LYPD5, PTTG1IP, SEC14L1, TRPV4, SCRN2, NLRP1, VMP1, LYRM1, CD40, NINJ1, MX1, MBTD1, DGKQ, IFIT3, PTPRA, CCDC9B, UNC5B, MOV10, CPVL, MCAM, HCFC1R1, MADD, ERBB2,
TMED4, JUP, MFSD12, FAM50B, GABRB2, PKM, RNF215, ALDH1A3, CYB5R1, TSC22D4, PLPPR2, SDCBP2, MAST4, TMOD3, CXCL10, IRF4, FMNL3, UCHL5, LIX1L, FBXO2, WRNIP1, OSMR, MYO6, IGFBP3, PLBD2,
TOM1, SLC16A13, IFI44, NOLC1, MYH9, ENC1, HES2, PLCXD2, USF3, KRT18, TNS2, SCG2, SLC27A1, PSMB9, RCAN1, RAB11FIP1, LMX1B, PXK, PRR13, ZMAT3, ARF3, CREBRF, TGM2, DAPP1, NAGA,
RBMS2, ZC3HAV1, LRCH4, RORC, DSE, TMEM59, CIB1, EPB41, CLIP2, SCGB1D1, SMARCA2, ZNFX1, HLA-F, PPM1B, ZP2, TKT, LRRFIP2, PTGES2, MTHFD2, TNS3, NT5C2, APOL3, CAMK2N1, USP4, RFX5,
ARHGAP29, MPZL2, NECAB3, SLC12A6, ERN1, UBR5, IRF1, SH3BGRL3, VEZF1, HDAC5, KLF6, CD44, KRTAP4-12, EFR3A, RICTOR, CDPF1, PAPSS2, SH3TC2, ARHGAP18, THEMIS2, CHMP1B, ABLIM3, ZCCHC2, AKT3, LZTS2,
CTSA, ANXA11, QPCTL, PIP4K2C, PPP1R13L, ARL6IP5, SLC25A23, PLIN3, LONP2, PEX13, ERI1, QSOX1, CCNG1, MYEOV, FZD5, ASNS, GLS2, DENND3, STARD10, PHF11, AP1M2, MYL9, ACD, SCRN1, LGMN,
COG5, NR4A1, ARHGEF17, VOPP1, NFE2L1, FBXO25, PSMA4, EPN1, SATB1, ALDOC, SRP68, DDR2, MTHFD1, PLXNA3, MARCHF5, ZMYM3, NSFL1C, SLC25A37, PARP4, ST14, ABCC6, NIPSNAP3A, IFI16, WBP2, ABCA1,
CRYBG2, SEPTIN9, SAMD9, NMI, BLVRB, EHD1, PI4KA, TAC4, SCYL1, TTC29, TMEM38A, UGT3A1, TXNDC5, STK10, HHLA1, PSME2, LRG1, TIMP2, SMPDL3B, FBLN5, NTN1, ARAF, KANK2, LARP1, HID1,
PML, PHLDB2, GDE1, HDAC11, PDCD4, FAM110A, TRAFD1, NF2, PCK2, RIPK1, DCAF5, PRSS8, STARD3NL, MAPK11, MTCH1, NDST1, SLC20A2, SLC22A23, SDC3, COL13A1, SH2B3, RAB3GAP1, STIMATE, TBC1D10A, LMBR1,
RAPH1, IPO13, AP1B1, SERPINB9, RAB11FIP4, TCP11L2, GALNT5, DTX2, ADM2, SORT1, EGFL7, PSAT1, TAX1BP3, MNS1, MAP4, NFATC2, MXRA7, MCL1, SLC11A2, LMNA, BAZ2A, NBEAL1, MAL2, RTN3, PLEKHG5,
NFAT5, MYD88, CTNNA1, ZNF462, OAS1, NIT1, MLEC, NOTCH3, SYVN1, ZNF581, GBP1, PNPT1, TRIOBP, SCUBE1, UBE2Z, NES, BEX4, GGT1, RBCK1, SECISBP2, SPNS2, NPEPPS, IGF2BP2, RAB5B, PLEKHB2,
CHMP4B, SIPA1L3, ALDH3A2, DOCK5, EEF1E1, SESN2, S100P, NBPF14, SLC37A2, HBEGF, NBAS, UNC93B1, REXO2, CDKN2B, IFIH1, AKNA, LPIN2, LYPLA2, HEXIM1, LDHA, TRIP10, MEF2D, ZZEF1, TGOLN2, NHSL3,
AKAP8, DTX3L, TRIM25, SPINT1, MYH14, FHL2, NCAM1, AKAP12, HEATR6, RBBP8, GPR87, EPHX3, BTN3A2, TUSC3, H2BC12, ANXA2, STING1, TMEM63A, APOBEC3G, PXDN, RCC2, B4GALT5, EML2, SENP2, TES,
RNF213, EMP1, TSPAN4, GAS6, AFF1, SRXN1, CNPPD1, ACTR1A, TM9SF1, STK24, ZER1, RGPD1, IGSF8, ST6GALNAC5, EIF5, DLGAP4, CDC42EP2, HRCT1, TNIP1, SLTM, PRKD2, BAG3, SLC45A3, PPP1R1B, TOX4,
IFNB1, ATP9A, KCNK10, ARAP2, MARS1, ITM2B, PTP4A2, DHRS2, NFIX, PDAP1, AFAP1, DDAH2, EREG, GPRASP2, XAF1, STX3, TRIM52, NAPB, LLGL1, CHAC1, RGL2, GYS1, BAIAP2, ARG2, VASN,
SLC38A1, TCN2, SLC7A5, KLK10, LAP3, ATP6V1A, LAMB1, LARP6, SERPINB1, PMP22, RIOK3, TJP3, APOL2, GFOD1, KPNA6, CYTH1, CCDC186, CXCL16, GM2A, FGF19, ATXN7L3B, SBF2, ERLEC1, ELFN2, TGFA,
IFI30, DDX60, RAB37, NXN, ETNK2, ZNF654, MAP3K14, GK, SYT12, ITM2C, PIGS, MTUS1, CMPK2, SULT1A1, EPS8L2, SCNN1A, GBE1, IMPACT, NUMA1, NUMB, SPTAN1, ORMDL2, CALCOCO1, ZNF674, SLC43A1,
C1orf116, GNAI2, FCHSD2, FOXC1, SEL1L, B3GNT7, SYNE1, UXS1, SHFL, ITGB4, FGD1, DRD5, ZFP36L1, NOMO2, SLC16A3, PYGB, PHF1, GRIN3B, PGPEP1, KDM4B, TBC1D2, ASAP1, CREB3L2, SUN2, KIAA0319L,
APP, CDH15, CHD4, STEAP4, CXCL8, ATP6V0E2, TMEM120B, DDIT4, ZNF512B, TEP1, TWIST1, DYSF, NPPC, ETV5, LITAF, EHD2, KRTAP3-1, KRT19, MKNK2, PAK1IP1, YPEL4, TMOD1, SEC24C, UBL4A, PARP14,
GAPVD1, XBP1, FLNC, TMEM65, CYFIP1, BTN3A1, MAPK3, SPTBN5, CTNNBIP1, TMEM86A, SLC35D2, UBE2H, CHST4, PLSCR1, PIP5KL1, C2CD2L, PROC, MBNL2, TMSB4X, IGF2BP3, KDM5B, RND3, SNX33, ADM, DMXL1,
FRAS1, PIAS3, CSTB, DNAJB1, RBM43, ASAP2, KHNYN, GARIN5A, ADGRE5, DNASE2, ARFGEF2, SLC2A1, GSR, ZNF827, ARHGEF37, TMEM14C, CMTM6, FAM222B, DDX24, BNIP3L, TSTD1, PBRM1, RUBCN, ATXN2L, PPP2R5B,
DSPP, SECTM1, WDR45, ZFYVE1, HLA-A, RNF185, PIK3AP1, LGALS3BP, CAPRIN1, SLC9A7, RIOK1, PPP1R18, APOBEC3F, TSC22D3, KIFC3, ESRP1, PJA2, TRPM4, LAMB3, PACSIN2, SRGAP1, SLC37A1, ERC2, GTPBP1, GRM2,
SNX25, EIF4A2, CFAP61, RO60, LIMK1, GOLGB1, FMR1, SLC1A5, GPT2, EGLN3, SFTPA2, TMC5, HOOK2, SNTB1, LATS2, TJP1, FZR1, PNMA2, HSH2D, SLC35F3, ORMDL3, DHX58, PPP1R3G, SYNJ2BP, SMIM14,
GSDMB, MTX2, SRMS, FHIP1A, ADD3, SMAD3, GADD45A, VPS35L, TRIP12, FBXO16, S100A4, PEPD, TMEM125, TAB3, SAV1, MINK1, OR6C75, VDAC2, ADAM9, MAMDC2, AXL, MAGEB5, PODXL, OBSCN, SUN3,
CALB2, ARHGEF3, KIAA0930, HACD2, TNFRSF10B, CTSH, PLA2G4C, ITGB1, MAGEB1, HERC6, IL4R, SIDT2, CXADR, ESYT2, AP2B1, CLCN2, TUBB2A, SHISA5, PLAUR, SNCG, ATP2B4, TNFAIP2, NUAK2, STAT1, EIF2AK2,
PRNP, BATF2, SLC1A4, CD151, KDM2A, CC2D1A, ARHGAP23, CYRIA, LRP10, ATP6AP1, CHD6, LACC1, NUPR1, SLC41A1, TSPYL1, ADAR, CTSD, UNC13D, INSIG2, SMIM3, RHBDD1, NRP1, ENO2, IDH1, CUL7,
MACF1, AHNAK, SLC27A4, JKAMP, GDAP2, TWF2, ZDHHC9, CLTC, CDC50A, TBC1D20, TMT1B, ENTPD8, KRTAP2-3, TGFB1I1, PPIC, SLU7, RGS3, DCAF11, BHLHE40, DNAJB6, CTNND1, CNOT12, CAMK2G, LTBR, EZR,
CDC73, CDK18, HELZ, ARRDC4, IER5, TRIM14, ARLN, LAMP3, BEST1, SMIM34, ZBTB42, CORO1B, SIAH2, FXYD5, POTEF, PIP5K1B, PPP6R2, TIMP1, INPP4B, APOL6, ARTN, TP53INP2, SSH1, IGF1R, FUCA1,
ANKRD29, STAT3, ETS1, HERC5, OPTN, TMBIM1, TPM4, EPRS1, TTC7A, AAK1, TMEM63B, TREX1, C6orf132, PPFIBP1, CD164, AHDC1, SUSD3, DNAJC3, ZBTB12, MARCHF2, CNN2, BCAM, RGMB, ARHGEF2, IFI44L,
APOBEC3C, OSBPL5, PSME4, LZTS1, DYNC1LI2, NFKB2, APEH, APEX2, SLC7A11, BCL9L, TMED10, YPEL5, ZBTB4, C6orf62, WNT7A, TNFAIP1, CLIP1, CGN, SERINC3, KIF1C, PLK3, ITPR1, RHOC, KRT16, TICAM1,
INPP5F, BLACAT1, PRPSAP1, CCDC68, IMMT, BPHL, VTI1B, GHITM, BSDC1, PARP10, RNF11, TECR, MGLL, CAMTA2, NEK6, USP47, EHBP1L1, AGL, RBP1, ECE1, PPARA, TARS1, CCND3, RNF145, AJUBA,
IRF7, INPP5K, PLD3, COX20, SPX, DNMBP, FUT1, SDC4, SERPING1, MEAF6, NQO1, MYO5B, WFS1, UBC, EHMT2, MSN, CASP4, PPT2, ACSS2, PARP9, RRAS, TOM1L2, CIROZ, GSN, PRKCH,
VSIR, APOL1, AP2A2, AARS1, ADCY9, CDS2, SEMA4B, ZBTB18, SEC14L2, ARPC5L, ZSWIM8, KIF21B, PBXIP1, LMAN1, SYNGAP1, PCTP, ARPC2, GARS1, TIGAR, CIC, ENDOD1, FXR2, ACAP3, MALL, SSR1,
PINK1, VEGFA, SMIM10L2B, OSBPL10, IFIT1, PALS1, ITPKC, AREG, TNNI3, PRKAR1A, KRT15, ADAMTS7, CYP2C9, MTMR10, IFIT5, PARP3, TESC, CCND1, TRIM69, LOXL4, CHRNB1, HSPA13, NIBAN2, SERPINA3, IFITM3,
PPP2R5D, TTYH3, DCUN1D3, CPSF1, DSCAM, CXCL1, MAGED4, TMEM51, FOXJ2, NGEF, SYN3, DAB2, CHMP7, NEK7, ATP10B, MKRN1, SLC38A2, CLDN7, EXOC2, MTMR11, SYTL1, COPS4, RCN1, DAG1, ITGA3,
GRB7, A2M, MT2A, ZC3H7B, B3GNT3, TM9SF3, NECAP1, APBB2, PFKP, PI4KB, MX2, SH3KBP1, LASP1, SYNE3, SHC1, IFI27L2, KIAA0513, HSPG2, NOS1AP, TAPBP, SERPINB6, WLS, KIF13B, PAGE4, DBN1,
GLB1, SH3BGRL, JAK1, PDE2A, EPS8L1, CCNI, BTN1A1, PATJ, BTN3A3, AP1S3, KLHDC10, ELL2, ANKZF1, ABCA3, EVPL, DMTN, SMPD1, TMIE, BANK1, PLPP6, IFI27, PHLDB1, MAN2B2, CLIC4, STXBP2,
MAP1LC3B, TM9SF2, PDK2, EXOC7, PLAU, TMEM14B, USP2, ATG3, H1-2, LGALS8, BCL2L13, NLRC5, RSPH3, SPATS2L, MPRIP, PERP, MAP3K9, CAVIN1, BMPR2, S100A11, TNFRSF10C, VSNL1, ANXA3, BCL2L1, SLC7A8,
DDX60L, HLA-B, HLA-C, EGFR, SLC2A12, RAB1B, CALB1, IFIT2, SLC12A4, DGKD, RIGI, SOS2, SYAP1, YARS1, VAMP8, TRIM21, CDCP1, IRAG2, GDA, STK39, IFT172, INF2, BAD, PRSS58, STAU2,
SNX19, STAT6, BCL10, ARMH3, IL10RB, TNFRSF9, ACTN4, CORO2A, BLOC1S5, NARS1, TOX2, KRT7, C1orf122, VSIG2, CAPZB, SLC49A3, SUN1, MED13L, EFCAB14, AK4, STT3A, APOBEC3B, CPEB4, NPLOC4, CLDN3,
UBE2L6, MYL2, VAT1, TSPAN14, ERCC1, SLC31A1, TCEA3, IRF9, PLPP5, TSLIG3A, LYST, P2RX7, PLAA, OAS3, GCC1, ALDH1A1, GOLGA2, FAM3C, SIX4, NCALD, DNASE1L1, ATF3, JAK3, MICOS10-NBL1, LGALS9C,
TPRG1L, RPS6KA1, TINAGL1, LURAP1L, MAPKAPK2, WDTC1, FBXO11, LOC112694756, ZNF711, TGFBR2, CASP10, NAPSA, ISG15, MYO1E, SH2D3A, ECI2, RAB3D, RAB11FIP5, PLCD3, ARRDC3, STMN3, RABGAP1, RAPGEF1, ADAM15, ADIRF,
KRT8, SNX6, VAMP3, RTN4, BAG6, PRX, ATP6V1E1, ITGA5, BIRC3, UNC45A, ERBIN, BEX5, DBNL, KDM4C, MROH1, TRIM22, EFHD2, TP53I3, CNNM3, RASGEF1B, PLOD3, DGKA, SYNPO, HIPK3, MAN2A2,
SLC50A1, GCAT, DAND5, KRT23, KRTAP1-1, CFB, KIAA0040, NIPAL3, MVP, IFNL2, SLC35F2, AMOTL2, TMEM158, HDAC7, VCP, HEPH, SCGB3A2, ISG20, TRIM5, NSF, ANKRD26, MAML2, ATOSB, PRP4K, SCARB2,
ALS2CL, LMO4, DEPP1, PPM1K, RBFOX2, RRM2B, LY96, CYB5B, LRRC20, PLPP2, LEMD1, HMOX2, RRBP1, PNRC1, NRIP1, ZMAT2, TMEM184B, IFI35, MACC1, EIF4G3, SLC36A3, RHOQ, FUT3, CCPG1, STAT2,
AMOTL1, GABARAPL1, CARD19, EIF2S3, LDLR, EIF3G, CSPG4, PTGES, IL6R, PSME1, AHCYL2, PXDC1, SLPI, TRIM38, SNX1, CD82, ATP6V1D, NT5E

Study: GSE155162, GSE155169
